Set: K562 BARICITINIB 10NM 24H
Species: Homo sapiens
Database: Enrichr library Sciplex Drug Perturbation Signatures 2025
Set type: genes differentially expressed after treatment with a drug or compound
Resource: https://jaspar.elixir.no/

Up-regulated or higher (499):
ACACA ACER3 ACTR2 ADAM10 ADAMTS6 ADAMTSL4 ADCY8 ADD2 AFF1 AFG2A AGAP3 AGFG1 AGR2 AK1 ANKFY1 ANKIB1 ANKLE2 ANKRD11 ANKRD26 ANKRD28 ANTXR2 APOBEC3C APPL2 ARHGAP11B ARHGAP21
ARHGAP6 ARHGEF12 ARID1A ARID3A ARPC3 ASCC1 ASH1L ASPM ATF6 ATF7IP2 ATG7 ATP1A4 ATP5F1B ATP5MC3 ATRX BAZ1B BCAP29 BCL2L1 BCL6 BCL7A BLTP2 BPTF BRD7 BSG BTAF1
BTN3A3 BUB1 C2CD3 CALU CANT1 CAPZA1 CASS4 CBX5 CCAR1 CCDC138 CCDC88A CCDC91 CCNI CCPG1 CCT2 CD55 CDC42BPB CDK12 CDYL CENPE CENPF CENPP CEP120 CEP350 CEP83
CFAP161 CFAP251 CFH CHCHD3 CHD4 CIRSR CLIP2 CLTC CMC4 CNNM2 CNOT1 CNTRL COMT COP1 COPA CPED1 CPOX CREBBP CRK CRTC3 CSNK1A1 CSNK2A2 CST3 CTSD CUL7
CUX1 CYTH1 DAG1 DCAF6 DDB2 DDR2 DDX1 DDX10 DHCR7 DHRS3 DHX35 DIAPH1 DLG5 DNAJC21 DNAJC8 DNAJC9 DPP8 DSCAM DSTYK DYRK1A EDEM3 EIF1 EIF2S3 EIF3I EIF4G3
EIF5B ENO1 ENOSF1 EPC1 EPS15 ERC1 ESYT1 EXOSC10 F2RL3 FAM178B FAM184A FAM193A FAM193B FAM222B FAM3A FARP2 FASTKD1 FBXO34 FCHSD2 FIRRM FLNA FOXP1 FTL GAB2 GALNT2
GANAB GATAD2B GGA2 GKAP1 GMDS GNGT1 GON4L GPATCH2L GPC5 GRAP2 GTSE1 H3-3B H4C8 HBA1 HBE1 HBG1 HCFC1 HDAC4 HECTD1 HELZ HERC1 HIC2 HMGCS1 HMMR HNRNPC
HOOK3 HPS5 HSP90B1 HSPB1 IGF1R IGF2BP1 IL10RB ILRUN INTS1 IQGAP1 ITFG1 JMJD1C KANSL1 KDELR2 KDM3A KIAA0319L KIAA1958 KIF2A KIF2C KIF4A KIFC3 KLF6 KLHL13 KMT2A KNL1
KRIT1 KTN1 LAMTOR4 LCORL LDLR LEMD3 LIMD1 LRIF1 LRP12 LRPPRC LRRFIP2 LSM2 LSM4 LTO1 MAFG MAGT1 MAN2A1 MAP3K20 MAP4K3 MAPK6 MAPK8 MARF1 MCAM MCFD2 MECP2
MED13L METAP2 MFGE8 MGME1 MIIP MKI67 MPHOSPH9 MRPL4 MRPL42 MRPS27 MTA3 MTHFR MTPN MUSK MYCBP2 MYO3B MYO9B NAP1L4 NAV1 NBAS NBPF12 NCAPD3 NCBP3 NECTIN2 NEMF
NETO2 NF1 NFIA NFIB NIPBL NMU NOL11 NR1H2 NRAS NRDC NSD1 NSD3 NUCKS1 NUDT3 NUP62 NUP98 ODR4 OGA OGDH OSBPL6 OSBPL8 OSBPL9 P2RX1 PA2G4 PABPC1
PARN PCDH9 PDAP1 PDIA4 PDIA6 PEAK1 PHACTR2 PHAF1 PHYKPL PI4KA PIEZO1 PIGB PIGK PIK3CB PKM PLBD2 PLCD1 PLD3 PLEKHM2 POLE2 POLG2 POLR2D PPHLN1 PPIA PPP1CA
PPP1R12A PPP1R12B PPP1R9B PPP2R5A PPP4R2 PRKD2 PRP4K PRRC2C PSMA7 PSMB2 PTBP1 PTBP2 PTBP3 PTMS PTPRB PUS7 PYCR1 QKI QPRT QRICH1 R3HDM1 R3HDM2 RAB11FIP3 RAB8B RAD17
RAD21 RAD51B RANBP1 RBBP6 RBL1 RBM15 RBM3 RBM5 RC3H2 RFX7 RHAG RHOQ RICTOR RIOK3 RLF RNF145 ROCK1 RPAP2 RPL10A RPL18A RPL19 RPL23 RPL27 RPL32 RPL37
RPL39 RPLP1 RPN2 RPS11 RPS13 RPS3 RPS5 RPS6KA5 RPS8 RPUSD3 RSF1 SAMD8 SAMTOR SCAF11 SCD SDCCAG8 SDF4 SEC11A SENP7 SEPTIN7 SERPINB6 SETD2 SETDB1 SF3A3 SFMBT2
SFTPA2 SHCBP1 SIMC1 SLA2 SLC25A13 SLC25A3 SLC38A10 SLCO2B1 SLK SMAP2 SMARCC1 SMARCC2 SMC4 SMG1 SMG7 SNRNP200 SNRPC SNX9 SOD2 SON SORCS1 SORT1 SPAG9 SPATS2L SPC24
SPG11 SPPL2A SRBD1 SRGN SRRM1 SRRM2 SSR1 SSR2 ST3GAL2 STIM1 STK24 STRN STT3B STXBP5 SYNJ1 TAFA2 TANGO6 TARS1 TASOR2 TATDN3 TBCCD1 TBCD TENM1 TFR2 TFRC
TGFB1 TIMM50 TLK1 TLN1 TMBIM6 TMC6 TMCO1 TMEM135 TMEM267 TMEM63A TMOD3 TNFAIP8 TNPO2 TOP2A TOPBP1 TOR1AIP2 TPCN1 TPM3 TPX2 TRA2B TRAK1 TRAPPC9 TRIM28 TRIM44 TRMU
TRPM7 TRPS1 TSC22D2 TSEN15 TTF1 TUG1 TUSC3 U2AF2 UBA6 UBAP2 UBB UBE2K UBE2L3 UBE2N UBE3C UBP1 UBR4 UBR5 UNK USP15 USP3 USP34 VASP VIM WDR12
WDR70 WDR82 WIPF2 WWC2 WWOX XPO1 XXYLT1 YES1 YIF1B YIPF4 YWHAG ZBTB20 ZBTB43 ZC3H13 ZEB1 ZFC3H1 ZFP36L1 ZFYVE16 ZFYVE9 ZMYM2 ZNF609 ZNF644 ZZEF1 ZZZ3

Down-regulated or lower (499):
THRB, RNASE3, MFSD11, BRD10, GDA, HSP90AA1, NRF1, RC3H1, LPIN1, USP32, ANK1, EBPL, GNPDA1, TAOK1, ADAT2, GEMIN5, ADGRE5, AGO3, ZMYND8, HSDL2, EXT1, USP36, DDX17, CNOT10, HEATR1,
ESF1, PBRM1, MED13, ETFA, NVL, RHOA, RAP1B, GSE1, BLM, TERF2, EZH1, YY1, AGPAT3, ZNF83, SMARCA4, UCK2, REXO1, WDR59, CDC27, ACBD3, TPP2, SNRNP70, USP47, PTP4A2, PTPN2,
MORF4L1, NASP, FYCO1, AIG1, ATP6V0E1, DHX57, NCOA7, CCSER2, ZNF280B, TET3, KPNB1, TNPO1, FANCI, PITPNB, RORA, NSRP1, PPP3CC, DNASE1, ABO, LTBP1, PHACTR4, PDSS2, CNKSR3, ADAMTS14, EFTUD2,
EXOC6, ZNF789, SCARB1, RAD23B, CTBP2, PSMD1, IGF2BP3, SIPA1L1, FBH1, RPL30, ARFGEF1, ZFYVE28, OGT, CLINT1, SENP5, GAPDH, RNF13, XPO5, UBR2, UTP20, RAB1A, REEP3, HIP1, NOL9, SPRED2,
NR3C1, SLF2, KIF14, SEPTIN11, COTL1, SUMF2, ARID1B, SLTM, XYLB, EPC2, MTM1, XRCC6, ESRRB, RPL14, PDXK, RAB11FIP1, PTPN7, NUP214, RPS6KA3, SERPINA2, RPS24, IMMP2L, STMN1, APBA2, SLC25A21,
ZNF592, MRPL30, EP300, MARCHF6, IGF2BP2, SLC6A6, MDN1, TCP1, RAB3GAP1, LRBA, PRKCSH, KRT8, MARCHF7, EHBP1, PDIA5, FRS2, MORF4L2, FOXJ3, MAPK1, NCBP1, FBXL13, TES, RRAS2, ARFIP1, AHCTF1,
EIF4G1, NCOR1, GSK3B, TMEM181, PDE4A, COMMD1, RNF111, VMP1, FOXK1, TNIP1, RAD54L, FAF1, POLH, ABCA7, PDXDC1, AARS1, TANK, NUP153, SLC25A42, SDC3, KIDINS220, UBXN7, MIDEAS, PPP6R3, TEX2,
FOXK2, MAP4, SCAI, PHKB, KATNBL1, WASF2, CELF1, ZFAND3, UBE2J2, BAZ2B, TBC1D32, RPS19, ATP2A2, BLTP3A, CFDP1, SUGP2, PHTF1, PDE3B, AP2B1, DCAF10, PSMD2, HNRNPD, PHF3, NDUFAF6, PCM1,
MARCHF3, PARD3, HECTD4, EXOC6B, COA1, FAM13A, PPM1E, DEPDC1B, ELP3, CTDSPL2, NUDT5, RAI14, LARP1, RBM20, GPCPD1, DESI2, WSB1, ERGIC1, SSBP3, ADAM9, CHD1, INTS7, GBE1, NUP205, GAN,
CLIP1, MLEC, DENND4A, COG5, MACC1, SOX6, ZKSCAN1, RPS27, INPP5A, RBMX, HAT1, PPP2R5E, ANKRD17, PPP4R3A, MACROD1, GTF2I, ACADM, BIRC6, PLCL1, UBE3D, UBA2, ARID4B, HLCS, EIF3E, ADGRE2,
ITGB3BP, ETNK1, PSME4, LUC7L, HDLBP, GRIN2D, VCL, ZBTB38, ECE1, RPL5, SSBP1, USP33, NFX1, RNF217, ITPK1, CLEC16A, NUMB, BACH2, TBC1D5, FARS2, METAP1, RFX3, BCR, TEX10, TCF25,
TTC21B, UBAC1, PCSK7, FDPS, GLUL, ACSL3, CTNNBL1, TPST2, LSM12, STXBP4, ANO10, ZFPM2, CDKAL1, ZNF431, PUM1, MACF1, FAM135A, ATP11A, JPT1, SSX2IP, SEC24B, SLC38A1, PIGN, WRN, PRDX5,
DNAJC6, INSIG1, CENPI, ACAP2, FYN, NDC1, RBM19, ATP2B4, XRCC5, HSPA4, SEPTIN9, PRKCA, UNC13D, MICAL3, MAP3K5, MAML2, ZCCHC7, WDR44, FKBP5, FSCN1, PDS5A, PICALM, RAB6A, CCT4, GPATCH8,
SUCO, UBE2E3, URB1, CRKL, RABEP2, SMYD3, SLC20A2, CEP85L, AATF, PRKD3, PPP4R1, ACTN4, ZNF207, MBNL1, TNRC6A, RPS27A, GLYR1, PPA1, MYO19, NFAT5, RUBCN, S100PBP, PRRC2A, STK11, CD46,
DNAJC13, TMED8, RPS4X, TYW1B, MORC2, ALDH1A2, PRAME, RNF168, KLHL22, NEDD4L, STX5, DCP2, CDC42BPA, RHBDD2, MGRN1, PPP6R2, CMIP, MAP7, GPHRA, CHST11, B4GALT5, MCM4, AAK1, DLG1, LMNA,
EIF4G2, BMP2K, CDC42SE2, ADARB1, RPL29, LOC112694756, MBOAT7, PHF12, UBE2D2, NEBL, MMAB, GPHN, FANCD2, CCNY, IQGAP2, TET1, PTK2B, ATXN7L1, SLC35G2, EPB41, CEP85, RSRP1, CHD8, LIMS1, NUMA1,
ERCC8, GFPT1, KIF13A, EIF5, MTF2, CR1L, PRPF40A, SPATA17, VWDE, GABRG3, SATB2, ARL15, RIPOR3, ZNF148, TAOK3, CHD9, FAM117A, PDE8A, BRD9, ABL1, WAC, TNIK, G3BP2, ZEB2, CBFA2T2,
RCC1L, SZRD1, CMTM4, LIN54, TNFRSF10B, SNTA1, SBNO2, HNRNPF, HNRNPR, POLR2B, DHX15, CEP57, JUP, DDX50, SAMD4A, POLR1B, USP9X, CARS1, IPO9, PTCD3, USP42, NUP133, KCTD20, FBXO11, WARS1,
RFC3, FTH1, PDLIM5, OS9, RERE, CS, ATP6V1A, FRYL, ZDHHC14, GDI2, TNRC6B, PHF21A, EVL, SCN9A, SMARCA2, PFKFB3, UBE2E1, GPATCH4, RHOT1, WEE1, USP24, ARL6IP6, MSH3, MKLN1, CAMKMT,
E2F3, YY1AP1, COMMD10, ASAP1, NIPSNAP2, MAN1A1, KIF18A, USP25, RPL7A, IBTK, NIBAN1, RPL28, ENKUR, ATXN2, RNF130, WDFY3, LIN9, DOCK8, SRSF4, FAM13B, RELN, GOLM2, GYPE, GPR107
